# CRCGN012_HEPG2_24H:M12

Organism: Homo sapiens
Source: Harmonizome dataset Carcinogenome Chemical Perturbation Carcinogenicity Signatures
Set type: small molecule perturbation
Association: gene-small molecule perturbation associations by differential expression of gene following small molecule perturbation
Measurement: gene expression by L1000 assay

chloroform 1.24 um perturbation at 24 h in HEPG2 (Carcinogenome)

Increased expression (33):
TIAM1, PPARG, HERC6, GPATCH8, EPHB2, MOK, ATP11B, LCN2, MYLK, CXCL2, SMARCD2, NR1H2, LOC122526780, CYCS, CBR3, TBP, CCNA1, PMM2, ABHD4, MAP3K4, PFKL, IKBKE, ADH5, BLMH, EVL,
NECAB3, NFATC4, GNAI1, CAAP1, LGR4, PNKP, AUH, LHFPL6

Decreased expression (20):
- CCNB1 (cyclin B1)
- ZNF586 (zinc finger protein 586)
- DUSP6 (dual specificity phosphatase 6)
- KDM3A (lysine demethylase 3A)
- CDC20 (cell division cycle 20)
- POLR2I (RNA polymerase II subunit I)
- TSEN2 (tRNA splicing endonuclease subunit 2)
- CCNB2 (cyclin B2)
- CHMP4B (charged multivesicular body protein 4B)
- MAPK13 (mitogen-activated protein kinase 13)
- CRK (CRK proto-oncogene, adaptor protein)
- TBCB (tubulin folding cofactor B)
- PEG10 (paternally expressed 10)
- HMG20B (high mobility group 20B)
- NR2C2 (nuclear receptor subfamily 2 group C member 2)
- ERCC1 (ERCC excision repair 1, endonuclease non-catalytic subunit)
- PKIG (cAMP-dependent protein kinase inhibitor gamma)
- PTPRK (protein tyrosine phosphatase receptor type K)
- XIAP (X-linked inhibitor of apoptosis)
- PTPRN (protein tyrosine phosphatase receptor type N)
